Klf7 KO mouse GSE3595 sample 95
Mus musculus, Enrichr library Gene Perturbations from GEO

Study: GSE3595
Set type: genes differentially expressed after knockdown, knockout, mutation or overexpression of the named gene
Resource: http://www.ncbi.nlm.nih.gov/geo/

Up-regulated or higher (320):
1110059G02Rik, 1200016E24RIK, 1700016A09Rik, 1700097M23Rik, 2210419D22Rik, 2610028L16Rik, 2810037O22Rik, 2810405F15Rik, 3000002C10Rik, 3930401B19Rik, 4933402C05Rik, 4933416E03Rik, 5730507C01Rik, 9430025N12Rik, A430108E01RIK, A530083I20Rik, A730089K16Rik, Aard, Acaa1a, Ackr4, Adam9, Ak7, Alcam, Alkbh5, Ano1,
Anxa1, Apod, Appl2, Aqp1, Arf6, Arhgef5, Arid1b, Armc10, Arrdc3, Atp11b, Atp2a3, Atp6ap2, AU040972, B230337E12Rik, B2m, B4galt1, Bcl2l1, Bnip3l, Bpifa1, Bpnt2, Btg1, Ca6, Camk2n1, Cbr2, Cbx3,
Ccl21a, Cdc42ep4, Cdh1, Cdh11, Cdhr3, Cdk8, Cdkn1b, Cebpb, Cep170b, Cep85, Ces1d, Cfap141, Chad, Chchd2, Chic2, Cited2, Ckap4, Cldn7, Clic6, Cnn2, Cox7a2l, Crabp1, Csnk1e, Csnk1g3, Ctps1,
D13Ertd297e, D2Ertd612e, Dazap2, Ddx42, Dennd2b, Egr1, Eif3e, Eif3f, Eif4b, Elovl5, Enkur, Ep300, Ephx1, Eppk1, Erdr1x, Errfi1, Exosc8, Ezr, Fam161a, Fbn2, Fkbp1a, Fmo1, Foxa1, Foxg1, Ftl1,
Fubp3, Gata2, Gdpd1, Glis3, Gm10221, Gm11847, Gm12191, Gm12508, Gm16409, Gm19544, Gm19579, GM19831, Gm20747, Gm20777, Gm5643, Gm5805, Gm6402, Gm7367, Gm8225, Gng11, Golga7, Gpbp1l1, Gsto1, H1f0, H2ac19,
H2ac25, H3f3b, Hbb-b1, Hipk3, Hmga1b, Hmgn2-ps1, Hoatz, Hspa2, Id2, Ifitm1, Ift70b, Igf2bp2, Igfbp3, Igfbp5, Il3ra, Irf2, Irgc, Isg20l2, Itm2b, Jdp2, Jun, Kdelr1, Kdm3a, Klk1, Krt15,
Krt18, Krt19, Lcn11, Lcn2, Lcn3, Lgals3, LHFP, Lhx2, LOC100039111, LOC100503186, LOC100503721, LOC100504128, LOC100504226, LOC100505088, LOC106740, LOC624295, Lox, Lpin1, Lratd2, Lrrc40, Lrrc8b, Ltf, Ly75, Lyz1, Lyz2,
Macroh2a2, Man1c1, Map3k5, Med11, Med7, Meis2, Mff, Mgp, Mir682, Morf4l1, Morf4l1-ps1, Mpzl1, Mrfap1, Mrpl24, Myb, Myo5c, Naca, Nap1l4, Nek7, Neurod1, Nfyc, Nherf1, Nhlh2, Notch1, Npm1,
Sf1, Nrep, Nsmce4a, Nt5dc2, Nupr1, Orly, Pan3, Parm1, Pcbp2, Pdpn, Perp, Pgk1, Pim3, Plekhf2, Pnrc2, Ppil6, Ppp1cb, Prdx6, Prom1, Pros1, Psg28, Pmp22, Rbx1-ps, Rere, Rnd3,
Rnf26, Rpl14, Rpl14-ps1, Rpl17, Rpl17-ps10, Rpl22, Rpl28, Rpl32, Rpl35a, Rpl36, Rpl37a, Rpl37rt, Rpl39-ps1, Rps11, Rps18-ps6, Rps21, Rps26, Rps27rt, Rps28, Sat1, Cd36, Scgb1b27, Scgb2b27, Sdc1, Sec16a,
Selenop, Sema4b, Serinc5, Serpinb11, Setd2, Sfrp2, Sgk1, Sinhcaf, Sirt7, Skp1, Slc25a46, Slc2a1, Slc35e3, Slc39a1, Slc5a8, Smad1, Smchd1, Smim1, Smtnl2, Snapin, Snx12, Snx22, Sox11, Spry2, Srrm1,
Srsf5, Ssr3, Stil, Stk32c, Suds3, Sulf1, Sumo1, Sumo2, T2, Tagln, Tasor, Tead1, Tfap2c, Thbd, Thrap3, Tjp1, Tma7, Tmem18, Tmem207, Tmem212, Tpm4, Tshz3, Tspan12, Tspan3, Tspyl5,
Twf1, Txnip, Ubald2, Ubc, Ubr5, Ubtd2, Upf1, Usp6nl, Vasp, Vcl, Vmn1r65, Wasf1, Wsb1, Ythdf2, Ywhaz, Zfand5, Zfas1, Zfc3h1, Zfp422, Zfp972

Down-regulated or lower (279):
1500002K03Rik, 1500011B03Rik, 2610008E11Rik, 5730403I07Rik, 6430500D05Rik, 9330118A15Rik, Actg1, Actr3b, Ak1, Anxa5, Ap2m1, Aplp1, Arl3, Asns, Atf5, Atp5f1b, Atp5f1e, Atp5mc3, Atp5pd, Atp5po, Atp6ap1, Bag1, Basp1, BC031181, Bex1,
Bglap2, Birc5, C79601, C9orf72, Cadps, Calb2, Calm1, Calm2, Carns1, Cartpt, Cbx4, Ccdc112, Ccdc157, Ccna2, Cd81, Cdh2, Cdhr1, Cdk1, Cdk5r2, Chdh, Chga, Cimip2a, Ckb, Clgn, Clstn2,
Cmip, Cnga2, Cnih1, Cnppd1, Cntn4, Col6a1, Col6a2, Cox5a, Cox5b, Cox6a1, Cox7a2, Cpe, Cry1, Crym, Cs, Ctbp1, Ctxn1, Ctxn3, Cyb561, Cyp4v3, Dcdc2a, Dennd5a, Dnaja1, Dnajb9, Dner,
Dpy30, Dpysl3, Dsel, Dynlt1a, Ehbp1, Eid1, Eif4a2, Elapor2, Ell3, Emc2, Eno2, Ewsr1, Fam120aos, Fam241b, Fam32a, Fam98a, Fgf12, Flrt1, Fstl5, Furin, Gap43, Gars1, Gk5, Gltp, Gm10335,
Gm15085, Gm16374, Gm16740, Gm2710, GM3601, Gm6756, Gm6788, Gm7536, Gm8709, Gnal, Gnb1, Gng13, Gpc1, Gpm6a, Gramd1c, Gstm5, H2az1, H2bc21, H3c14, Hacd1, Hat1, Hba-a2, Hcfc1r1, Hint1, Hmgcs1,
Hmgn3, Hnrnpa3, Hnrnpk, Hsp90b1, Hspa8, Ibsp, Ifrd1, Ift43, Igsf8, Il33, Ina, Iqschfp, Ivns1abp, Jagn1, Jakmip1, Jpt1, Jup, Kcnc4, Kif3c, Kif5a, Kifap3, Klf7, Krt1, Krtcap2, Krtdap,
Ldha, LOC100504952, LOC552908, Manea, Manf, Mapk4, Mcf2l, Mdh1, Mdh2, Mettl9, Mien1, Mllt11, Mmp9, Mppe1, Mreg, Myo5a, Myo6, Ndn, Ndrg4, Ndufa3, Ndufc1, Ndufs7, Ndufv3, Nme2, Noazfp,
Nqo1, Nsg1, Olfm1, Padi2, Panct2, Pcna, Pde6d, Pde8a, Pigf, Plekhb1, Ccn3, Postn, Ppa1, Ppp2r2c, Prc1, Prkx, Prss35, Prxl2b, Psmc3, R3hdm2, Rab33b, Rab3a, Rab3ip, Rab6a, Rasal1,
Rbm14, Rbm15, Rbm8a, Rexo2, Rfx3, Rmdn3, Rpl10, Rpl11, Rpl13a, Rpl37, Rpl4, Rpl7a, Rps12-ps24, Rps23, Rps29, Rtn1, Rtn3, S100a4, S100a5, Saraf, Scg3, Scn4b, Scn9a, Sec22c, Selenow,
Senp3, Serinc3, Serpine2, Slc17a6, Snap25, Snap47, Snca, Spcs3, Stmn1, Stmn2, Stmn3, Stom, Stoml3, Stx1a, Sult1c1, Sult1d1, Syt4, Tars3, Tbcb, Tmbim6, Tmcc2, Tmem117, Tmem178b, Tmem181b-ps, Tmsb10,
Tmtc4, Tollip, Tom1, Tprg1l, Tspan7, Tspyl4, Tstd1, Tubb2a, Tubb2a-ps2, Tubb2b, Tubb3, Tubb5, Uchl1, Ugdh, Ulk3, Umodl1, Unc13a, Uqcrc2, Usp12, Uxs1, Vbp1, Wdr45b, Wfdc18, Yeats4, Ywhae,
Zc2hc1a, Zfp469, Zfp667, Zmpste24
